Organism: Homo sapiens
Source: Harmonizome dataset NIBR DRUG-seq U2OS MoA Box Gene Expression Profiles
Set type: drug perturbation
Association: gene-drug perturbation associations by differential expression of gene following drug perturbation
Measurement: gene expression by RNA-seq

Increased expression (12):
COX7C, UBA52, RPL10A, LDHB, PSMB2, RPLP0, RANBP1, RPS28, C6orf58, RPL11, RNF181, SF3B6

Decreased expression (1):
COPG1

Gene set: AB-71-UV73_0.01uM
Dose=0.01uM, (3S)-3-amino-4-[5-[4-(4-chlorophenoxy)phenyl]tetrazol-2-yl]butanoic acid, inhibitor of leukotriene A4 hydrolase targeting LTA4H (Novartis, 91810405)
Link: https://pubchem.ncbi.nlm.nih.gov/compound/91810405
